trichostatin A-1421
Homo sapiens, Harmonizome dataset CMAP Signatures of Differentially Expressed Genes for Small Molecules

Set type: small molecule perturbation
Association: gene-small molecule associations by differential expression of gene following small molecule perturbation
Measurement: gene expression by microarray

Increased expression (99):
ACP6, ADD3, ARHGEF12, ARID5B, ARL3, ASMTL, ATG2A, ATP1B1, ATP6V1A, ATP7A, BAG3, BMAL1, CCS, CD59, CDKN1A, CDKN2D, CLEC2B, CPM, CREB3, CTNNAL1, CX3CR1, CYRIA, DDAH2, DHRS1, DNAJB5,
DSE, DUSP6, DYNC2LI1, DYRK3, ECI2, EFNA4, EPAS1, ERAP2, EXPH5, EXTL2, F11R, FEZ1, FIG4, FUCA1, GCH1, GLTP, GNA11, GNB1L, GPSM2, GRK3, GTF3C1, HERC5, HOOK2, IFI16, ITGA7,
ITSN1, KHK, KIF5C, LHB, LPIN1, MAN1A1, MAPKBP1, MAPRE2, MARCKS, MARK4, MCOLN1, MPZL1, MTMR3, MTSS1, N4BP1, NME7, NQO2, PCGF2, PCNX2, PCSK7, PIDD1, PITPNA, PPP1R16B, PRAF2, RGS2,
RHOC, RIDA, RPAP2, RPL13P5, RTN2, SATB1, SCAPER, SCML1, SSBP2, STAC, STXBP1, TM7SF2, TMT1A, TP53BP1, TPBG, TSPAN13, TTC13, TTLL4, TUBB2A, TUFT1, WIPI1, YKT6, ZC2HC1A, ZSWIM8

Decreased expression (99):
- ACSL4 (acyl-CoA synthetase long chain family member 4)
- ACSL5 (acyl-CoA synthetase long chain family member 5)
- ADI1 (acireductone dioxygenase 1)
- ARHGAP45 (Rho GTPase activating protein 45)
- ASB13 (ankyrin repeat and SOCS box containing 13)
- AZI2 (5-azacytidine induced 2)
- BRIX1 (biogenesis of ribosomes BRX1)
- CARD9 (caspase recruitment domain family member 9)
- CASD1 (CAS1 domain sialic acid O acetyltransferase 1)
- CASZ1 (castor zinc finger 1)
- CBFA2T3 (CBFA2/RUNX1 partner transcriptional co-repressor 3)
- CCL2 (C-C motif chemokine ligand 2)
- CD14 (CD14 molecule)
- CLEC5A (C-type lectin domain containing 5A)
- CLN6 (CLN6 transmembrane ER protein)
- CLPB (ClpB family mitochondrial disaggregase)
- CNPY3 (canopy FGF signaling regulator 3)
- CTDNEP1 (CTD nuclear envelope phosphatase 1)
- DCPS (decapping enzyme, scavenger)
- DCTN4 (dynactin subunit 4)
- DDX54 (DEAD-box helicase 54)
- DIP2A (DIP2 acetate--CoA ligase A)
- DKC1 (dyskerin pseudouridine synthase 1)
- DTWD1 (DTW motif tRNA-uridine aminocarboxypropyltransferase 1)
- ERF (ETS2 repressor factor)
- FAM216A (family with sequence similarity 216 member A)
- FANCF (FA complementation group F)
- FES (FES proto-oncogene, tyrosine kinase)
- FMNL1 (formin like 1)
- FXN (frataxin)
- GPR183 (G protein-coupled receptor 183)
- GTF3C5 (general transcription factor IIIC subunit 5)
- HP (haptoglobin)
- IFRD2 (interferon related developmental regulator 2)
- IMPACT (impact RWD domain protein)
- ITGA4 (integrin subunit alpha 4)
- KCTD15 (potassium channel tetramerization domain containing 15)
- KLHL21 (kelch like family member 21)
- LAMP5 (lysosome associated membrane protein 5)
- LANCL2 (LanC like glutathione S-transferase 2)
- LBR (lamin B receptor)
- LMNB1 (lamin B1)
- MAD1L1 (mitotic arrest deficient 1 like 1)
- MAGOHB (mago homolog B, exon junction complex subunit)
- MEPCE (methylphosphate capping enzyme)
- MLST8 (MTOR associated protein MLST8)
- MNT (MAX network transcriptional repressor)
- MORC3 (MORC family CW-type zinc finger 3)
- MPDU1 (mannose-P-dolichol utilization defect 1)
- MS4A6A (membrane spanning 4-domains A6A)
- MYC (MYC proto-oncogene, bHLH transcription factor)
- NECAB3 (N-terminal EF-hand calcium binding protein 3)
- NIP7 (nucleolar pre-rRNA processing protein NIP7)
- NMI (N-myc and STAT interactor)
- NOD1 (nucleotide binding oligomerization domain containing 1)
- NSMAF (neutral sphingomyelinase activation associated factor)
- PAK1IP1 (PAK1 interacting protein 1)
- PCBD1 (pterin-4 alpha-carbinolamine dehydratase 1)
- PCF11 (PCF11 cleavage and polyadenylation factor subunit)
- PEF1 (penta-EF-hand domain containing 1)
- PIK3C2B (phosphatidylinositol-4-phosphate 3-kinase catalytic subunit type 2 beta)
- PMF1 (polyamine modulated factor 1)
- PRMT3 (protein arginine methyltransferase 3)
- PRPF39 (pre-mRNA processing factor 39)
- PTPN7 (protein tyrosine phosphatase non-receptor type 7)
- PUS1 (pseudouridine synthase 1)
- PUS7 (pseudouridine synthase 7)
- RGS19 (regulator of G protein signaling 19)
- RNH1 (ribonuclease/angiogenin inhibitor 1)
- RP2 (RP2 activator of ARL3 GTPase)
- RPS14P3 (ribosomal protein S14 pseudogene 3)
- RRN3 (RNA polymerase I transcription factor RRN3)
- SARS2 (seryl-tRNA synthetase 2, mitochondrial)
- SCMH1 (Scm polycomb group protein homolog 1)
- SEH1L (SEH1 like nucleoporin)
- SLC39A4 (solute carrier family 39 member 4)
- SMARCB1 (SWI/SNF related BAF chromatin remodeling complex subunit B1)
- SNHG3 (small nucleolar RNA host gene 3)
- SPI1 (Spi-1 proto-oncogene)
- ST7 (suppression of tumorigenicity 7)
- STXBP3 (syntaxin binding protein 3)
- TASL (TLR adaptor interacting with endolysosomal SLC15A4)
- TBL1XR1 (TBL1X/Y related 1)
- TIMCC (TIM double twin CX3C motif chaperone)
- TMEM267 (transmembrane protein 267)
- TOE1 (target of EGR1, exonuclease)
- TPRA1 (transmembrane protein adipocyte associated 1)
- TTC27 (tetratricopeptide repeat domain 27)
- UBIAD1 (UbiA prenyltransferase domain containing 1)
- UNG (uracil DNA glycosylase)
- URGCP (upregulator of cell proliferation)
- UTP20 (UTP20 small subunit processome component)
- WDR43 (WD repeat domain 43)
- WDR5B (WD repeat domain 5B)
- XPOT (exportin for tRNA)
- YARS2 (tyrosyl-tRNA synthetase 2)
- ZEB2 (zinc finger E-box binding homeobox 2)
- ZNF140 (zinc finger protein 140)
- ZNF408 (zinc finger protein 408)
